Gene set: Perturb_13600_KD_DDIT3_SRP337871
Species: Homo sapiens
Database: Harmonizome dataset PerturbAtlas Signatures of Differentially Expressed Genes for Gene Perturbations
Description: KD perturbation targeting DDIT3 in Myxoid liposarcoma tissue (Study accession: SRP337871) (PerturbAtlas)
Set type: gene perturbation
Association: gene-gene perturbation associations by differential expression of gene A following perturbation of gene B
Measurement: gene expression by RNA-seq

Increased expression (100):
MMP24OS, LYPD1, KRR1, TUBA1C, PSMG4, KRT8, ATP8B4, SGCE, CDC42SE1, SLC25A26, ELF3, LAYN, BRD7, SPC24, EMG1, CHRNE, CYREN, ACKR2, GCNT1, PANK2, COL5A1, PCNX4, C1orf167, PLTP, CXCR5,
IKBKG, CCDC159, UQCC2, KDM1A, ARHGEF39, IQGAP2, CCDC18, RPL27A, EXOSC9, CLSTN1, CDC14B, SPTB, YIF1B, NR1H3, ANKRD13C, DNAJC17, H1-0, TAF10, HEATR1, THRA, ADGRA2, YY1AP1, ADRM1, TGFBRAP1, FKRP,
CLCC1, ARSG, RPL10, MYH9, SNAI3, CSTF3, MTMR10, GANC, F8, ARL5C, SLC5A2, ZFP36L2, PAX6, TMED1, ERAP1, CYP2E1, BHLHE40, SDR39U1, GPR39, RAG2, VTI1B, TBX10, PKN3, DDX24, ZBTB46,
RUVBL1, MAT2A, TSC2, RNPEP, GPX3, LAMTOR4, KHNYN, MAPK10, PPP6R2, C11ORF48, STRADB, POLR3H, MCC, APBB3, PRICKLE3, DNAJB1, PP2D1, EZR, ITGB3BP, ATP6V1C2, CHRNA3, PIP5K1C, NKX6-2, RNF123, SULF2

Decreased expression (75):
- MARS1 (methionyl-tRNA synthetase 1)
- PYROXD1 (pyridine nucleotide-disulphide oxidoreductase domain 1)
- CCDC85B (coiled-coil domain containing 85B)
- VEPH1 (ventricular zone expressed PH domain containing 1)
- SYNC (syncoilin, intermediate filament protein)
- TTI2 (TELO2 interacting protein 2)
- TLCD3A (TLC domain containing 3A)
- CD37 (CD37 molecule)
- LGALS8 (galectin 8)
- CCNK (cyclin K)
- C12orf76 (chromosome 12 open reading frame 76)
- ATP5PF (ATP synthase peripheral stalk subunit F6)
- C22orf23 (chromosome 22 open reading frame 23)
- ZMAT5 (zinc finger matrin-type 5)
- MCM2 (minichromosome maintenance complex component 2)
- DNM1L (dynamin 1L)
- INO80E (INO80 complex subunit E)
- DENND1A (DENN domain containing 1A)
- AVIL (advillin)
- MAN2C1 (mannosidase alpha class 2C member 1)
- ENTPD5 (ectonucleoside triphosphate diphosphohydrolase 5)
- ZFHX3 (zinc finger homeobox 3)
- TBCE (tubulin folding cofactor E)
- PEX10 (peroxisomal biogenesis factor 10)
- C11orf58 (chromosome 11 open reading frame 58)
- YRDC (yrdC N6-threonylcarbamoyltransferase domain containing)
- BACE1 (beta-secretase 1)
- HSP90AB1 (heat shock protein 90 alpha family class B member 1)
- RPL11 (ribosomal protein L11)
- NUCKS1 (nuclear casein kinase and cyclin dependent kinase substrate 1)
- HSP90AA1 (heat shock protein 90 alpha family class A member 1)
- SLMAP (sarcolemma associated protein)
- TMEM80 (transmembrane protein 80)
- CCDC157 (coiled-coil domain containing 157)
- PITX3 (paired like homeodomain 3)
- HNRNPA2B1 (heterogeneous nuclear ribonucleoprotein A2/B1)
- DIMT1 (DIM1 rRNA methyltransferase and ribosome maturation factor)
- SFPQ (splicing factor proline and glutamine rich)
- RPL7 (ribosomal protein L7)
- CBR4 (carbonyl reductase 4)
- FGF14 (fibroblast growth factor 14)
- TRIM44 (TRIM family member 44)
- LPIN3 (lipin 3)
- GABPB1 (GA binding protein transcription factor subunit beta 1)
- BAZ1A (bromodomain adjacent to zinc finger domain 1A)
- TSPAN31 (tetraspanin 31)
- IFT54 (intraflagellar transport 54)
- PARP1 (poly(ADP-ribose) polymerase 1)
- ZSWIM7 (zinc finger SWIM-type containing 7)
- MAPRE1 (microtubule associated protein RP/EB family member 1)
- IL24 (interleukin 24)
- PHF10 (PHD finger protein 10)
- NUDT6 (nudix hydrolase 6)
- ZIC4 (Zic family zinc finger 4)
- ANP32A (acidic nuclear phosphoprotein 32 family member A)
- NCAPD3 (non-SMC condensin II complex subunit D3)
- MAP3K12 (mitogen-activated protein kinase kinase kinase 12)
- MRPS22 (mitochondrial ribosomal protein S22)
- RNF34 (ring finger protein 34)
- HNRNPD (heterogeneous nuclear ribonucleoprotein D)
- L3MBTL2 (L3MBTL histone methyl-lysine binding protein 2)
- C11orf68 (chromosome 11 open reading frame 68)
- ZNF814 (zinc finger protein 814)
- MTA2 (metastasis associated 1 family member 2)
- TUBA1B (tubulin alpha 1b)
- TP53I13 (tumor protein p53 inducible protein 13)
- IL17RC (interleukin 17 receptor C)
- PRKCZ (protein kinase C zeta)
- MTRFR (mitochondrial translation release factor in rescue)
- SET (SET nuclear proto-oncogene)
- GPS2 (G protein pathway suppressor 2)
- ISYNA1 (inositol-3-phosphate synthase 1)
- KLK2 (kallikrein related peptidase 2)
- NR2F2 (nuclear receptor subfamily 2 group F member 2)
- WDR6 (WD repeat domain 6)
